Organism: Homo sapiens
Source: Harmonizome dataset Tahoe Therapeutics Tahoe 100M Perturbation Atlas
Set type: drug perturbation
Association: gene-drug perturbation associations by differential expression of gene following drug perturbation
Measurement: gene expression by RNA-seq

Increased expression (100):
FN1, COL6A3, LOXL2, MYH9, TRIO, EEF2, SOD2, SMAD3, ARRDC3, CLIC4, ATP13A3, FNDC3B, PLEC, SPOCK1, CXCL8, HSPA5, HIVEP2, RPL3, CD44, TNIP1, SLC39A14, PPP1R15A, ICAM1, SLC6A6, RASA2,
ELL2, FLNA, TNS1, SHB, ECE1, YWHAQ, APP, PARP14, MTSS1, KLF7, ZMIZ1, LAMC1, ITGA5, NAV2, HSP90AB1, MICAL2, COL4A1, NFE2L1, SERPINE1, CALU, VCL, GNAI3, LOX, FAM20C, UBR5,
SPTBN1, MSN, ERRFI1, CSNK1A1, TAPBP, HSPA8, TLN1, FXR1, PLOD2, SPAG9, ACSL3, ITGAV, ADAM17, VMP1, DHFR, FMNL2, STC1, SEPTIN9, ACTR3, ZBTB38, KDM7A, PJA2, NFKBIZ, NPM1, EIF4A2,
POSTN, AP2M1, ELOVL5, GFPT2, NCKAP1, TFG, CSF1, COL4A2, PPP1R18, PHC3, HNRNPA1, VEGFA, HNRNPA2B1, SLC22A23, ADAM9, BRD2, RAB8B, TMEM39A, EEF1A1, DDIT4, CTNND1, TBC1D10A, ST3GAL1, FAM219A, IGSF9B

Decreased expression (100):
VIM, COL1A1, TIMP3, TMSB10, SPARC, CDH13, COL1A2, RPS8, ASPH, ZBTB20, RPS6, DPYD, GBE1, ADAMTS6, MT2A, RPL35A, FTL, TMEM158, TRPS1, HMGA2, HSP90B1, ACTG1, MARCKS, SEMA5A, GAPDH,
PDE4D, IGFBP3, LGALS1, ENO1, GARS1, PTMA, TPT1, RPS19, HLA-B, SLC38A2, GLIS3, PABPC1, DCBLD2, FOXP1, IER3, S100A6, RPLP1, RPL19, EIF1, NKAIN3, F3, RPL37A, OXR1, LIMS1, UQCRB,
MTDH, PFN1, ANKRD12, RPL28, RPL26, RPL36, S100A9, HSP90AA1, RBMS3, MRPS6, RPL9, CLMP, RPS14, NALF1, ASAP1, RPL12, PSD3, S100A10, RPL34, RPS12, RPS20, SORBS2, KTN1, RPL5, RPL18,
RPLP2, ZCCHC7, KPNB1, RPL17-C18orf32, IFITM3, ANKRD28, MYADM, TGFBI, BBX, JMJD1C, CALD1, VCAN, HMCN1, SRSF11, BNC2, SRGAP1, CALM1, SERPINE2, ARFGAP3, CUX1, NSMCE2, SLC24A3, SEPTIN7, NAV1, RABGEF1

Set: Imiquimod (hydrochloride)_HS-578T
Imiquimod (hydrochloride) perturbation in HS-578T cell line (Tahoe Therapeutics)
